Organism: Homo sapiens
Source: DSigDB
Evidence: expression signature from Connectivity Map microarrays

Down in HL60 cells (1):
CCL2

Up in HL60 cells (32):
- FKBP5 (FKBP prolyl isomerase 5)
- FGR (FGR proto-oncogene, Src family tyrosine kinase)
- TSC22D3 (TSC22 domain family member 3)
- NFKBIA (NFKB inhibitor alpha)
- CD69 (CD69 molecule)
- DUSP5 (dual specificity phosphatase 5)
- CCL20 (C-C motif chemokine ligand 20)
- ZBTB16 (zinc finger and BTB domain containing 16)
- CPD (carboxypeptidase D)
- IL13RA1 (interleukin 13 receptor subunit alpha 1)
- RHOH (ras homolog family member H)
- OLAH (oleoyl-ACP hydrolase)
- SDC2 (syndecan 2)
- EGR1 (early growth response 1)
- AREG (amphiregulin)
- DUSP1 (dual specificity phosphatase 1)
- TMT1A (thiol methyltransferase 1A)
- FAM13A (family with sequence similarity 13 member A)
- SAMSN1 (SAM domain, SH3 domain and nuclear localization signals 1)
- TMEM45A (transmembrane protein 45A)
- ADORA3 (adenosine A3 receptor)
- RAP2C (RAP2C, member of RAS oncogene family)
- TPST1 (tyrosylprotein sulfotransferase 1)
- PRKAR2B (protein kinase cAMP-dependent type II regulatory subunit beta)
- KLF9 (KLF transcription factor 9)
- FLT3 (fms related receptor tyrosine kinase 3)
- ACSL1 (acyl-CoA synthetase long chain family member 1)
- PER1 (period circadian regulator 1)
- UPP1 (uridine phosphorylase 1)
- DKK2 (dickkopf Wnt signaling pathway inhibitor 2)
- MAFB (MAF bZIP transcription factor B)
- IL1R2 (interleukin 1 receptor type 2)

Compound: lithocholic acid
